Gene set: BRD-K50387473_XMD-892_HCC515_24_h_3.33_um
Species: Homo sapiens
Database: Harmonizome dataset LINCS L1000 CMAP Signatures of Differentially Expressed Genes for Small Molecules
Set type: small molecule perturbation
Association: gene-small molecule associations by differential expression of gene following small molecule perturbation
Measurement: gene expression by L1000 assay

Increased expression (28):
1060P11.3, AAMDC, ASMTL, ATP2B1, BEX1, CA12, CCL2, COX7A1, CYFIP2, DAB2, EID1, EMP1, GNB5, H1-2, HEATR1, HP, IER5, LTB, LTBP1, NGRN, PPP3CA, PRAF2, PYCARD, RPS4Y1, SEL1L3,
SLC39A6, SYK, TFF3

Decreased expression (59):
KRT18, CXCL11, APOL1, TNFSF4, PAX6, SLC29A1, COCH, IGF2BP3, POSTN, KRT19, CHST2, CXCL3, KRT7, HOPX, AQP3, PPIF, IFRD2, C6orf62, KAZN, SPARC, CXCL14, CXCL2, S100P, CADM1, EGFL6,
RGS5, NIBAN1, VCAN, FZD5, VEGFA, EIF5, IGL, TSPAN4, ANGPT1, TREM1, CFB, RGS2, PAM, CDKN1C, EGFR, ZNF91, TAGLN2, LAPTM4B, LGALS3BP, PKD1P1, PYCR1, TM4SF1, IGF1R, ENO1, P3H2,
GNAS, NR2F6, CXCL10, KIF14, IGKC, TNFAIP2, FOSL1, SERPINA1, GCH1
